LJP005 BT20 3H-AS-601245-1.11
Homo sapiens, Enrichr library LINCS L1000 Chem Pert

Set type: genes differentially expressed after treatment with a drug or compound
Resource: https://clue.io/

Up-regulated or higher (23):
CXCL14, AMD1, SLC26A2, NAMPT, SFRP1, SYT1, TFF3, SERPINA3, IER3, TXNIP, LTF, MAPKAPK2, RGS2, CXCL13, MAP2K3, NFAT5, BEX1, CD59, GABRP, FAM30A, KRT14, MSX1, GLUL

Down-regulated or lower (39):
- AUTS2 (activator of transcription and developmental regulator AUTS2)
- STAR (steroidogenic acute regulatory protein)
- RIN2 (Ras and Rab interactor 2)
- DCN (decorin)
- KCTD12 (potassium channel tetramerization domain containing 12)
- COL6A3 (collagen type VI alpha 3 chain)
- EVI2A (ecotropic viral integration site 2A)
- FOS (Fos proto-oncogene, AP-1 transcription factor subunit)
- ADIRF (adipogenesis regulatory factor)
- CX3CR1 (C-X3-C motif chemokine receptor 1)
- SRGN (serglycin)
- BGN (biglycan)
- SNAI2 (snail family transcriptional repressor 2)
- ALOX5 (arachidonate 5-lipoxygenase)
- DKK3 (dickkopf Wnt signaling pathway inhibitor 3)
- SLC27A3 (solute carrier family 27 member 3)
- THBS1 (thrombospondin 1)
- ZFPM2 (zinc finger protein, FOG family member 2)
- PLEKHM1 (pleckstrin homology and RUN domain containing M1)
- RECK (reversion inducing cysteine rich protein with kazal motifs)
- LIMCH1 (LIM and calponin homology domains 1)
- PLA2G4A (phospholipase A2 group IVA)
- FILIP1L (filamin A interacting protein 1 like)
- PXDN (peroxidasin)
- CD200 (CD200 molecule)
- SULF1 (sulfatase 1)
- IGL (immunoglobulin lambda locus)
- CEACAM6 (CEA cell adhesion molecule 6)
- COL11A1 (collagen type XI alpha 1 chain)
- WT1 (WT1 transcription factor)
- PTGIS (prostaglandin I2 synthase)
- CHST15 (carbohydrate sulfotransferase 15)
- DHRS2 (dehydrogenase/reductase 2)
- CEMIP (cell migration inducing hyaluronidase 1)
- PDGFC (platelet derived growth factor C)
- GJA1 (gap junction protein alpha 1)
- THBS2 (thrombospondin 2)
- CSRP2 (cysteine and glycine rich protein 2)
- CDH11 (cadherin 11)
